# RFC4

Organism: Homo sapiens
Source: Harmonizome dataset CM4AI KOLF21J CRISPRi Gene Perturbation Atlas
Set type: gene perturbation
Association: gene-gene perturbation associations by differential expression of gene A following perturbation of gene B
Measurement: gene expression by RNA-seq

replication factor C (activator 1) 4, 37kDa. The elongation of primed DNA templates by DNA polymerase delta and DNA polymerase epsilon requires the accessory proteins proliferating cell nuclear antigen (PCNA) and replication factor C (RFC). RFC, also named activator 1, is a protein complex consisting of five distinct subunits of 140, 40, 38, 37, and 36 kD. This gene encodes the 37 kD subunit. This subunit forms a core complex with the 36 and 40 kDa subunits. The core complex possesses DNA-dependent ATPase activity, which was found to be stimulated by PCNA in an in vitro system. Alternatively spliced transcript variants encoding the same protein have been reported. [provided by RefSeq, Jul 2008] (NCBI Entrez Gene Database, 5984)

Increased expression (793):
ANKAR, DNAL4, PM20D2, HSPA1A, SCCPDH, CHRNB1, NMT2, KLF8, PRKD2, ZNF358, CNTN3, PTRHD1, SOCS5, MALT1, GSS, TOB1, ALDH4A1, FMNL3, GPR19, HSD17B11, MRPL30, RECQL4, ZBTB4, TMEM64, AIM2,
BFSP1, ZSCAN31, TCAIM, ACSL1, ACSL6, MAGEA4, ZNF81, EHD1, FST, STX19, TMEM265, ZNF446, TP53I13, IKZF1, GSTK1, TAF1A, IKBKE, HEATR4, LGALSL, FLYWCH1, GNB1L, TCP10L, KLK13, DNAJB9, PTPRN,
MBD1, EGLN1, RUNDC1, UROS, FUT1, ARMCX1, VIPR1, KCNG1, MFSD2A, PTPRE, KCNH2, GABRG2, ATXN7L3B, CLHC1, E2F1, GUCD1, CCDC167, PPP1R12C, MYCN, LRFN2, ASPHD2, MAP4K4, NR1I2, HS3ST2, ENPP4,
PGF, NEK3, MORC4, ST14, FOXH1, SGCZ, MIF4GD, NYNRIN, SLC22A5, CPE, MYRIP, AK1, RDH13, CDO1, ARL16, NAAA, HNF4G, PIGV, FAM78B, LURAP1, TRIB3, TMEM266, COX18, PCSK7, PPP2R3C,
DENND2C, MBTPS2, GON7, NFKBIZ, PNMA8A, ZNF354B, CGAS, RNF166, A1BG, GDPD4, ZNF304, CPS1, FREM3, NME9, SLC15A3, SENP1, RASA3, JDP2, RGL1, CACNA1E, RGL2, MAP1LC3B2, CACNA1D, LFNG, TEDC2,
PJVK, KCTD18, TMEM94, ARHGAP39, BMPR1B, KSR1, ZNF598, NEB, RLIG1, TTC39A, NCKIPSD, CWC25, MDGA2, PML, PGCKA1, CNTNAP3, FAM111B, WASHC5, SIRT4, CLDN11, TGFB1, PHF19, USP27X, FAM13C, PEX5L,
ZNF318, ZNF133, ARID4B, FGD5, PDZD8, MRTFB, TAF7, RIPOR2, FKBP15, NRXN1, KIZ, LDHD, CACNA1A, C1orf216, CACNA1F, NTRK3, IZUMO2, TAS2R31, FGF20, HAAO, C7orf78, ANGPT2, CTBS, KLF16, KLF15,
CPNE9, CHGB, ZDHHC11, SOX21, ZNF175, NOL4, ZNF41, ATP13A1, PLEKHO2, CLPTM1, PITPNM2, ACTRT3, HEXIM1, SMIM10L2B, GRIA2, E2F2, MOSPD3, APEX2, FAM90A1, PLCXD3, MICAL2, CHTF18, PLXDC1, PLAGL1, LAMC2,
LRRTM3, ZNF200, COQ10A, QPCTL, CTRL, QKI, SLC26A5, IQCJ, ARFGAP2, E4F1, ANKEF1, ERN1, NCF2, NOXO1, HES4, ECSCR, TMTC3, ZDHHC1, WTIP, PDLIM3, IPCEF1, BTC, PPARGC1A, KCNB1, DHX58,
TMEM120A, SLC25A42, ANKRD18A, MVP, CYB5R1, CD96, SDHAF1, MALL, CD4, ABCC8, LMO1, ZNF287, ZNF285, LRRC55, TEF, SLC15A1, TMEM171, NANOS1, CCDC61, ZBTB9, SLC6A1, DUSP10, EXO5, DUSP14, ATG14,
STAM2, NME6, L3HYPDH, KDELR2, LRRD1, PROB1, ZMAT1, SH3BP2, CLDN15, VPS16, DPY19L2, LRRC75B, USP2, TNFRSF11B, CEP162, TMOD1, SPOUT1, PIP4P1, FAM241A, SGF29, ESS2, RETREG2, PRUNE1, ARSL, DNAAF4,
POMGNT2, CAPN3, PUS10, LMTK1, GPR37L1, SPATA24, THBS1, MYPN, IFNGR1, TRIM38, ZNF585A, ATRIP, SAXO5, SH2D2A, FAIM, OTUD1, HTRA1, MGAT4A, TNNC1, PNLIPRP1, SEPTIN1, CBARP, TSPOAP1, DISP3, LRMDA,
INSYN2B, H2AC7, H3C10, SNORC, H2BC26, ACP7, H3C14, ZNG1F, SHLD3, H2BC4, CFAP96, DUSP13B, STRIT1, PNMA6F, HEMK2, ECRG4, PLPPR2, PHETA2, BICRA, KMT5C, STN1, MINDY4, H4C1, LTO1, FAAP24,
POGLUT3, SKIC2, NOTCH2NLA, POU2AF3, CRACDL, TAMALIN, PLAAT5, SLC49A3, RNF227, TEKTIP1, LOC114841035, RILP, CUL9, CD79B, IDO2, TMEM238, CTU1, HCN3, ING3, ACP5, IL17RB, SCYL3, ZNF576, RABEP2, TLR2,
PLEKHA4, SSBP2, CYP11A1, GDF15, FPGT, HPR, ERI2, ATP6AP1, CAPN13, SLC35D3, PXDNL, MLLT6, IL15RA, LRFN3, PCDHB14, ISG15, SLC25A10, CLDN2, ZBTB18, CRLF2, RHOBTB1, FAM124B, SPDYE18, ZSWIM3, SPRTN,
SMIM10L2A, SLC9A5, TEX2, PNPLA5, MMD2, ZNF681, PCDHGC3, MYO18B, TXNRD3, CLVS1, SYT10, SYT11, SYT16, SYT15, HSH2D, TRPA1, F5, ARAF, PKHD1, NFKBIA, C3, SYCE1L, A2M, KLRF1, AMY2B,
LZTS3, SEMA3C, GLP2R, C1QTNF7, ADGRB2, ERVH48-1, SLC12A1, PRR3, FURIN, CYP4V2, CLDN20, ATP2B2, CACNG4, GLI4, CD72, SFXN4, SORCS2, CLRN1, ICAM3, CACTIN, GCH1, TIGD7, C3orf18, JAK2, WDR45,
SLC9B1, TBC1D10B, TCEA3, ZFAND2A, PIK3IP1, C2orf15, EFCAB7, DSN1, LZTR1, KLRB1, CAMK2A, TAC4, PREB, LIMCH1, TECPR1, CRHR2, C19orf44, TMEM130, GPRIN2, LYL1, CCDC24, NDNF, XAB2, ARG1, CDH18,
SLC12A4, CBX4, MRAS, SLC29A2, HSD17B1, IBA57, OGFRL1, LOC730098, LIMS2, CD177, ARL11, PRSS50, TMEM187, ZKSCAN7, ZKSCAN3, TIMP4, MGAT5B, FGF18, MAN2B2, NPAS2, SMOX, MOXD1, LDLRAD4, TRAPPC2B, BOD1,
CNBD1, OMD, C8orf58, CCDC59, PYCARD, DPEP3, PCDHGB7, LRRC45, CCL25, ARHGAP25, NGF, CCDC9, CLK3, ALDH1L2, FBXL3, ZP3, HS3ST1, JMJD7, SKAP1, KEL, CYP2C19, FAM219A, ITGA1, KLHL15, KLHL11,
KLHL10, FECH, ALG3, MMAA, FBF1, RIN2, N4BP2L1, GPHRA, NMI, ANAPC5, RBBP8NL, SLC25A34, KCTD17, LDLRAD2, EFCAB12, NBPF26, MTM1, CDC42EP5, SNAP91, TAP1, PSMB5, FHOD1, BTG2, LNPEP, B3GAT2,
CPEB2, TP53I3, ZNF835, NLGN2, PPP1R13L, SPIN2A, VGF, PLA2G5, ADRA2B, SLC17A7, TUNAR, CDH23, TRPT1, NPY1R, RHBDL1, CFAP44, MOB3C, MSR1, MESP2, NEIL1, IGSF5, INF2, PCDHA12, FADD, CNGB3,
MRI1, P2RX4, MRPL11, TGFB1I1, KLK14, FBXO47, MXRA5, AP5B1, PYGO2, PEX11G, TMEM31, NCR1, RGS3, C16orf46, CKMT2, LRRC37A3, IFFO2, CHCHD4, RWDD2A, MLXIPL, ANKRD54, DOCK8, PLD6, RNF207, RNF208,
DYNLT3, PVR, WFDC10B, SNAI2, FBXL15, CYP27B1, SPHK2, SYNDIG1, SLC39A13, CEP126, SMAD4, RASSF4, MPZ, CRYGS, SLC44A3, MUC20, LRRC69, SPINK14, LONRF2, SHB, NUDT13, GYS1, AIPL1, CORO2B, SNAI1,
NBEAL2, SMCO2, PRSS22, VENTX, SLC38A4, CENPT, STAP2, HIRIP3, NWD2, ARHGEF28, OSMR, WHAMM, SERTM1, CAMK1G, ZNF263, GORASP1, NECAP1, PLK2, WRNIP1, EPS8, PARM1, ADAMTSL4, NFKBIL1, POSTN, MNS1,
C16orf89, DTX3L, ARPIN, HINFP, REL, CAT, CA1, TGFBI, SLC23A1, HECTD3, B3GALT4, CACNB3, ZSCAN23, POLQ, ATP8B3, DPPA2, ZBTB33, CRIP2, TTLL6, RLN2, ISCU, GLIS2, SERPINF2, CIC, RPS6KA4,
SPP1, RAB26, PER2, SMCR8, ZSCAN25, FLI1, DHRS3, VPS37B, ZNF404, WNT5A, FOXP3, CRELD1, DMWD, NLRP2, NEFL, PLEKHH3, SZT2, MED9, IFI27, POLM, CCDC160, DNAH6, LRIG3, NXF1, FRMPD1,
PGM2, PF4, PPP1R12B, GABRG3, GRIK3, IFITM10, PIAS4, KCNK15, CD302, AMACR, REEP6, TRAF4, ALDH1A2, CEBPD, CACNA2D2, PIK3R5, PORCN, TRPM1, DHRS4, ORMDL3, CYGB, RBKS, TMEM135, VKORC1, RPL31,
RRP12, DNA2, DIAPH2, MRPS14, DYNC2I1, FKBP8, ALDH1B1, ALPK3, IGFBP4, MAPK8, DOCK11, PTCD3, NRBP1, PLPP1, DLGAP2, NPIPB13, XKR4, ANAPC11, MTG1, L3MBTL4, NDE1, SPPL2A, MIB1, CCDC90B, CSDE1,
EDA, EEF1E1, ZNF107, KCNMB4, ACOT7, LITAF, SLC44A1, SEC11A, RGL3, GPR161, RHBDF2, SFMBT2, EIF4A3, AP1S3, IFT27, MON2, OXA1L, ZNF445, BAX, FOXRED1, SYNGR1, SEC23B, ZCCHC14, TUBGCP3, NDOR1,
PLCB3, POLR1E, STON1, KIRREL1, MRPL23, MAP3K9, SYNCRIP, MYH10, PRKX, R3HDM4, KATNAL1, MPPE1, DDX27, NARF, RAPGEF5, PGM2L1, GNGT1, DMXL1, ESYT2, CIRBP, CLINT1, SCO1, GPC3, PTAR1, AGO2,
ST3GAL6, IGFBPL1, DENND5A, ENTREP2, RB1CC1, IGSF3, S100A4, PRPSAP1, PMPCB, FRMD4A, AKT3, TTC19, CWC27, ZNF431, CACNA2D3, HSD17B10, CELF2, RHOXF1

Decreased expression (337):
TSEN54, TPRG1, PDCL3, CABYR, RNF26, MRPL48, SSBP1, CDK9, ZFP62, STARD13, IKBKG, HELB, SEMA4F, SNCB, PCDH15, KCNN2, NEURL2, TMED5, MVB12B, RPP40, ZNF689, U2AF1, HDX, PPRC1, BCAR1,
AKT1S1, C1orf54, QTRT1, DEDD, C1orf198, NDUFA8, NXT1, ARHGEF26, ANKRD46, IFT54, CREB5, LPL, BCAP29, MICB, BOP1, RFK, EMC7, MACC1, MTERF3, KBTBD4, ATF6B, TMEM276, BRD3OS, TRIM9, KIFBP,
CKMT1A, TMEM250, HES1, NUMBL, BRIP1, PNP, DENND10, INCENP, TUBA4A, PTGR2, SUMF2, UBC, FIP1L1, PTPRA, CDCA7, RPL36A, NUDT15, CHCHD3, TMA16, KMT2B, RBMX2, NAP1L1, EXOC6B, DNAJC3, PDE8B,
TMEM256, MAP4K2, PLOD3, DHX29, XPO4, PIK3R4, KCTD14, ZNF234, TMSB15B, KCTD15, GNB5, ACTB, STK32C, NHP2, UNC5D, GLIS3, PRICKLE1, RCBTB2, ZNF614, ANKRD16, HDIP1, NIP7, TRAFD1, RPP38, MIER3,
SEMA6B, EMC6, BSDC1, ACTMAP, VPS28, WIZ, PRPS2, ATP6V1D, CAVIN4, METTL25B, IDH1, CCT8, EEF2KMT, CLIC1, NTS, RPS27, PLSCR3, CTSD, RBM22, CNOT3, ZDHHC22, OGFR, ZNF721, L3MBTL3, MYC,
CFDP1, TNFRSF21, GM2A, ZMYM3, TMBIM6, EIF4B, MRPL40, TRIM26, FBXO41, RPS5, PRPF3, FAM120A, STXBP3, DCTN3, ZNF639, ADPRS, MAD2L1, MRPL1, UFL1, PSMG1, GUSB, ADCY1, MEIOC, GPC5, ISY1,
SEMA4B, POLE4, VPS54, RAB5B, EIF3D, PELI1, BRI3, ITPA, RPS17, TFCP2, FBXW10, ADK, H2AZ1, HSBP1, KIAA0232, RAF1, ATP11C, HPRT1, ERO1A, P2RY14, SLIT3, POU3F1, RMND5A, GRIN2A, CRK,
NT5C, HOOK2, GTF3C5, RPS19, SVBP, GRAMD1A, PGLS, EGLN2, ALKBH1, ELOF1, NCOR1, RAB10, YES1, FOXN2, CMTR1, SLC30A5, GNPAT, FCHSD2, RABEP1, ZMPSTE24, TPMT, KIF2C, BTD, MOB3B, CEP78,
ATP5IF1, TMEM126B, HNRNPA1L3, AIF1L, EYA3, XRCC5, DGKZ, SNRPD2, DLG3, ENY2, MEGF9, PSKH1, LIG1, GAS2, L3MBTL2, MED31, SGCB, MBNL2, CMC4, TIMP2, PPP1R3B, PPFIBP2, SVIP, LYSMD3, CTDSP2,
FBXL6, KDM1B, SLC35G2, APBA2, SLC2A12, MARCHF8, ASXL1, PEX16, ZNF548, DNER, FSD1, NDUFA2, DCTN2, HMGN2, KIF3A, MKRN2OS, ACSS3, TRMT5, FMC1, TAX1BP3, CCDC134, ASRGL1, TBC1D2, ALKBH2, CNTRL,
PHLPP1, WIPF3, PHF23, DARS2, NADK2, C2orf69, ZFP30, CORO7, NAB2, PLEC, XKR8, CD2BP2, RAB20, RPL30, KCNMB2, L3MBTL1, CCDC51, TTI2, HSDL1, GALNT12, ZFP90, MARCHF5, RNF185, ERCC2, HBP1,
ENOX2, NFU1, ZNF627, KIF27, MAP2K3, KLHL36, PDCD5, HDDC3, CYP27C1, CLSTN3, THOC3, CDC42BPA, GPHN, TBC1D23, PCNT, BCL2L13, HSPA9, ZNF385D, SMURF1, H4C3, PRDM10, CRYZL1, DDT, MRPS25, TRIR,
GNL1, COX10, PLAUR, RAB8B, TOR1AIP1, RNF141, ARMC2, ADO, LARS1, NPM3, TES, RIOK1, HIGD2A, LRPPRC, SLC7A1, ROCK2, H2AX, SNU13, MTHFD1L, RPL23, LRRTM4, GART, RPA2, PHTF2, MCU,
GSTP1, PWP1, FAM171A1, STX17, RBFA, COPS8, YTHDC2, PRPS1, ZNF248, LEPROT, SQLE, PTMA
